Organism: Homo sapiens
Source: Enrichr library LINCS L1000 CRISPR KO Consensus Sigs
Set type: genes differentially expressed after knockdown, knockout, mutation or overexpression of the named gene
Resource: https://maayanlab.cloud/sigcom-lincs/#/Download

Up-regulated or higher (245):
ABCC5, COG7, BNC2, C5AR1, SASH3, STAT5A, JPT1, DTL, CELF2, SLA, CCN1, ARPC1B, MUC1, LY86, CHFR, TMEM176B, FAM107A, LSM5, HSPH1, SMURF2, FMO1, PHLDA1, STK38, TNFAIP3, CYTIP,
OLFM4, SELL, NUP107, MLF1, SFRP4, HK3, POLE2, APOC1, ALCAM, CEP57, TSPYL5, RAB11FIP2, CACYBP, JPT2, RHCG, THBS2, ARHGAP26, PI3, RFC4, LTF, SELPLG, TMEM176A, TPK1, MME, ADA2,
PTX3, EIF1AY, TGM2, CLDN7, ZNF185, COQ8A, TNS1, FGR, FCN1, SORL1, TACSTD2, LSP1, MTMR2, KDM5D, CCR2, PRKCB, AKT3, KRT19, SPOCK2, PENK, ANK2, BMP4, LY6D, RBM34, IGLL1,
ICAM2, NOTCH3, PKIA, CD3D, TCTA, SERPINB9, INPP5F, ACOT7, AKAP12, DIP2C, NEBL, MCUB, ACP5, DLK1, MAL, S100A7, S100A11, ATF3, AKAP8, RGS10, DACT1, CHEK1, SSBP2, DHFR, S100A9,
RGS4, FPR1, RPS4Y1, BRCA1, DENND2D, CRNN, COL6A3, TNFAIP8, GYPC, CD93, TBL1X, PLAUR, TPPP3, PEG3, MICAL2, ASPA, NUP85, SLC11A1, FXYD5, PLBD1, CD52, PNMA2, RHOBTB1, BGN, CRYBG1,
CXCR4, SLC7A7, KRT18, CEACAM5, S100A8, RARRES1, RRAGD, POU2AF1, APOO, RGS1, RRM1, NUCKS1, SPRR3, MCOLN1, PNMA8A, ALDH1A3, SMS, LST1, KLF2, TNFSF13, UPP1, PTPRD, HOXC6, IL2RG, HCLS1,
DPYD, AEBP1, ABLIM1, BMP7, FAM111A, HGF, MTF2, MAOB, PTGIS, ZBTB18, TNFRSF1B, IKBKE, TLE4, LXN, COTL1, SMCO4, ATP6V1D, ITGAM, SYNE1, DPYSL2, CYP4B1, KLK6, TSPAN8, COLEC12, GINS2,
ADAMTS1, BAG3, METTL9, ALDH1A2, DNAJB1, OLFML1, MGP, MSLN, CXCL2, ARHGDIB, FAM171A1, CPVL, TSNAX, SERINC5, CALB1, CYCS, TRPV2, LCK, CHST15, MUC4, FYB1, MFNG, TARP, KCTD12, ACTA2,
CD300A, CH25H, NDN, F3, LTB, TUBB2A, DHRS2, NID2, HSPA1A, A2M, KRT13, GMFG, LCN2, C7, GLOD4, AZIN1, CXCL8, RBP1, RCBTB2, NR2F1, VCAN, SYT1, CD48, COX7A1, GPRC5A,
IGFBP4, GPR183, RTCA, TRIB2, CAPN3, RBM3, PLAC8, ZNF331, ANXA11, HK2, BEX1, IL7R, IL1R1, SLC35E3, S100A12, S100P, COBL, NASP, MAGEA3, FMO2

Down-regulated or lower (247):
CLEC2B, GNA11, CRP, SLC7A5, HLA-B, PCK1, VAV3, DHCR7, MBL2, COL4A5, CRIP2, SLC26A3, TENT5A, LUM, ELOVL4, TMEM158, TNC, PKP2, NDUFB6, SLC39A14, FLG, ITGB5, ITGAV, FGFR2, MYBL1,
VEGFA, FABP1, SLC38A4, DNAJA3, ZG16, CHI3L1, AZGP1, CD320, SST, HMGCS2, MEP1A, ARG1, CCL8, AKR1C2, TPSB2, CMTM6, COL17A1, BTG1, HACD3, INHBB, CNN3, KANK1, PON1, PLA2G4A, KRT2,
KCNS3, PERP, CLDN1, AMDHD2, P2RY14, RAB38, NVL, CTSV, LRRC31, KLK5, CYP26B1, LOXL2, APMAP, BCAR3, DCAF10, ASPH, SCRG1, TMSB15A, CCNG2, C9, DLX2, MMP3, MT1M, SCGB1D2, EXT1,
SCUBE2, TAT, ITGA6, APOC3, ASL, CXCL9, HAL, ADAMDEC1, CYTL1, HSD17B2, PRSS8, GRAMD1C, CPE, GRAMD2B, UGT2A3, CD40, HPGD, RND3, CXCL10, GJA1, CXCL14, CA2, MAP7, PIP, SULT2A1,
APOA1, IRAK1, PLK1, MYO1B, TGFBI, TSPAN12, UGT2B28, NCALD, TNS3, TIMM22, APOBEC3B, RRAGA, SYBU, GRIA2, CDH13, AKAP8L, ENPP1, AXL, SDC3, STAT1, ARHGEF10, CPS1, MMP1, FASN, LMAN1,
MEIS1, ABCC3, HLA-DQB1, PIEZO1, MAN2A1, CST3, GBP1, AMIGO2, CP, NUSAP1, LCE2B, FJX1, AKR1C4, SCARB2, CXCL11, ITPRID2, OAS3, LGR4, PYCARD, TFPI2, SNAI2, VNN1, MTTP, UGT2B17, KCNMA1,
GRB7, BCHE, CALML5, EGLN3, DCTN3, ACKR3, IL1RAP, ARNT2, OBSL1, CAV2, FMO5, PLTP, RGS13, SLC39A6, CAV1, TMEM45A, SPRED2, TNNT1, REEP1, MMP2, PON3, ID1, IFI44L, COL15A1, TSPAN13,
SI, KRT23, CLU, GREM1, EPB41L4B, IGFBP1, GRHPR, FST, GAPDH, P4HB, C1RL, PXDC1, PTPRZ1, CYBRD1, IFI6, HHEX, GRB14, SDF4, COL4A2, PDPK1, SLC30A1, DAD1, CREG1, IRF7, SERPINE2,
POSTN, CD164, IL22RA1, RTN2, TOX3, PRKACB, PCSK6, LGALS1, CDCA4, SCGB2A1, PDGFA, TGFB1, BEX3, TPSAB1, MECOM, CEBPB, CLGN, FSD1, MAPKAPK2, TIMP3, UGT2B15, AKR1C1, PLEK, IFIT1, DSC1,
PDZK1, SHC1, DNAJC12, PTPN3, APOB, ISG15, ESR1, CPB1, AKR1C3, SSR4, OSBPL10, SCGB2A2, LGALS4, AKT1, BAD, GZMB, NR5A2, MAP3K7CL, RIN2, ACADVL, CALD1, MAMLD1

Gene list: NFATC4
